GSE95688 1 V 2 GLUTATHIONE MOUSE
Mus musculus, Enrichr library RummaGEO DrugPerturbations 2025

Study: GSE95688
Set type: genes differentially expressed after treatment with a drug or compound
Resource: https://rummageo.com/

Up-regulated or higher (15):
Kcna5, Peli3, Sycp2l, Trim58, Nrip3, Ints9, Ephx2, Rap2b, Lamb3, Odc1, Tacr3, Ctnna1, Arhgap24, Gng11, Cnn2

Down-regulated or lower (7):
Dennd5b, Depp1, Dmbx1, Ephb2, Klkb1, Plekha5, Rimklb
